Organism: Homo sapiens
Source: Enrichr library L1000 Kinase and GPCR Perturbations
Set type: genes differentially expressed after knockdown, knockout, mutation or overexpression of the named gene
Resource: https://clue.io/

Up-regulated or higher (300):
AAGAB, ABCA6, ABHD18, ABL2, ACKR3, ACOT11, ACTR1B, ACTR5, ADCY7, AFF3, AGAP2, AKAP10, ALDH1L1, AMELX, APOBEC1, APOL5, ARFGEF2, ARFIP1, ARHGAP12, ATP6AP2, AVPR1A, AVPR1B, BAZ2B, BCL2L11, BCS1L,
BICDL1, BLVRB, BPNT1, BRCA2, BRF2, BRINP2, BTBD7, C11ORF48, C1orf159, C3orf36, CACNA1B, CACNG2, CACNG5, CADPS, CBARP, CBFA2T3, CCDC40, CCDC57, CCZ1B, CD300A, CD55, CDC14B, CDK7, CDKN1B, CDS2,
CELP, CEP104, CFAP46, CFL1, CHD2, CHRNA4, CRACDL, CRYAA, CSF3, CUL2, CYB5R3, CYP17A1, CYP19A1, DCAF13, DCUN1D2, DDB1, DHODH, DHRS7B, DHX29, DMXL2, DNAJC28, DOC2A, DRICH1, DUX4L8, E2F3,
EEF1B2, EN1, ENTREP1, ERCC8, EWSR1, EXOSC1, F9, FAM120A, FAM193A, FAM215A, FAU, FBXO9, FBXW10B, FEZ2, FGF8, FKBP10, FOXB1, FOXP3, FRMPD1, FRMPD4, FRYL, FUT9, GAK, GBE1, GCA,
GFOD1, GJA9, GMEB2, GNL3, GPR39, GPR68, GRIK4, GRIP1, GSPT1, GYG1, H2BC17, HDLBP, HECW1, HEPH, HES2, HOXA6, HOXB8, HOXD12, HSD3B1, ICOSLG, IFFO1, IFNA16, INHA, IRGC, ITGAM,
JPH3, KCNE1, KCNG2, KCNH6, KCNJ6, KCNK2, KCNV1, KIAA1654, KLK15, KMT2D, KRTAP1-3, KRTAP9-9, LCT, LIMS2, LOC100130741, LOC100287590, LOC100294145, LOC157562, LOC400084, LPP, LRP5L, LUM, LY6H, MAP7D3, MASP1,
MAST1, MAU2, MBD1, MBTD1, MCTP1, MECP2, MED15, MEIS3P1, METTL2B, MIIP, MLLT1, MLLT10, MLST8, MMP27, MRPL20, MRPS11, MTAP, MUC7, MYCNOS, MYEF2, MYO15A, NAA16, NACA2, NACA4P, NAG18,
NECAB3, NEUROG2, NFIC, NFS1, NIN, NOP14-AS1, NOP2, NPAS3, NUCB2, OPRD1, OR7A17, OVOL2, PCDHA10, PCDHA6, PCDHA9, PDHB, PDHX, PDPN, PDX1, PHF21A, PICALM, PILRA, PLAC1, PLAUR, PLEKHG6,
PMCHL1, POM121, POU3F3, POU6F2, PP14571, PPP1R12A, PRDM10, PRDM4, PRLR, PRMT8, PROP1, PSPN, PUM2, PYCR3, RAD17, RASSF4, RB1CC1, RERE, RPL23, RPL23A, RPL23AP7, RPL24, RPL27, RPL30, RPL32,
RPL35A, RPL41, RPL7, RPL7A, RPS13, RPS23, RPS4X, RPS8, RUFY1, SCCPDH, SCG3, SDHD, SEC14L1, SEMA6A, SEPTIN4, SH3PXD2A, SIK2, SIK3, SIL1, SIX6, SLC19A4P, SLC24A1, SLC25A3, SLC4A1AP, SLC68A1,
SLC8B1, SMC5, SNAPC3, SNCA, SNRNP27, SNTG2, SP3P, SPP1, SRI, SSH1, SSTR4, STEAP4, SUPT7L, TAS2R10, TAS2R9, TFR2, TLX3, TMEM127, TMUB2, TNXB, TP53AIP1, TP53BP1, TPT1, TRBV10-2, TRIM15,
TRPC6, TSPAN31, TTLL5, UBC, UBR4, UCP1, UFL1, USP7, UTP14A, UTP6, VAX2, VDR, VGLL3, VPS37A, VPS53, WASHC4, WDR1, WNK1, ZBTB48, ZDHHC17, ZNF37BP, ZNF613, ZNF638, ZNF76, ZP2

Down-regulated or lower (300):
RAG1, CTAGE9, NOL4, CARM1, CAMK2A, PON3, CHP2, TRIM24, GPATCH4, PRSS12, POLR2D, DUSP3, IFT22, GLP2R, LTBP3, SERPING1, KIF4A, PPP2R5E, CDC25A, SH2D1A, GNAO1, CEACAM4, POLA2, B4GALT3, MPC2,
DOCK10, NUP62CL, AGK, CCIN, TOR4A, SLC2A4RG, WNT8B, SPIN2A, BMP1, GABRG3, LMAN2, CCR6, NFE2L2, KANSL3, THSD7A, YIF1B, RWDD2B, PCYT1B, ZNF3, NECAB2, C1orf174, IL11RA, STK16, CNNM2, C9orf40,
VPS39, RNF216, MCM3AP-AS1, CD6, SLC6A2, RNH1, TMEM184C, NACAD, GGA2, MIR600HG, STUB1, CDKL1, FBXO22, SMARCD2, PLAAT3, MYCBP, HS3ST3B1, IKBKE, PLEKHM2, YBX2, EDAR, PGRMC1, HPS4, HOXD10, YBX1,
TFIP11, PRRG4, RNF24, B3GAT3, NOL3, FEV, AGFG2, YTHDF1, BTBD2, PRPS1L1, EGFL7, NEK2, PHLDA1, RABIF, EGLN1, OPRM1, PCIF1, RBM5, CFAP70, ROBO4, ELK4, VAMP7, CACNA1D, FAM50B, LUC7L2,
MRPL28, CYP2U1, DHRS7, SYN1, ZNF157, CDC6, NOL9, CLCN5, CUL5, POMT1, FOLH1, HLA-DOA, QTMAN, PCDHGB5, SVIL, TLE5, ZNF646, LRTM1, CENPO, KCNA6, ARHGEF11, DGKI, SSX3, FOXRED2, XIAP,
PRKCA, PARP3, ABT1, PRKACG, LIN7B, ZFC3H1, P2RY6, KYAT1, NR2C1, ALS2CL, ZNF221, DGCR8, STMN4, MEX3D, CTDSPL, YWHAH-AS1, SOD1, PHF7, SLC2A9, ELP6, FOSL1, PIGH, CNTNAP1, INTS7, RPRD2,
RNF25, URB1, TUBB6, F2RL3, VPS28, YY2, SNX1, CHRM4, USP21, TMEM222, PSMC3IP, COA1, DRD2, MVB12B, RBBP9, WDR4, ZBTB7A, FOXN3, DUX1, SPHK2, MUC3A, EIF2AK2, TIMM8A, PTPRN, FZR1,
SPATA6L, SLC5A2, KLHL3, ADAM30, CUL4B, NEDD9, CYP2D6, NDUFA2, ZNF280B, OR2S2, VAPB, NOS1, PCM1, CFAP43, IKZF5, ZSWIM1, MCM3AP, PI4KB, PPIB, DDIT3, LGALS9, SMUG1, SLC52A2, SH3GL3, ZNF286A,
FAM30A, EPO, FAM163A, HDAC3, GLE1, CBFB, ADGRF1, DARS2, PRPS1, LGR5, PTGES2, CLN5, ELAVL1, NYX, RFPL2, TEX11, PDIA6, HSD17B1, SOX30, NUDT7, PPP2R3C, DPYSL4, SH2D3C, MYH3, JADE1,
LRRC37BP1, PRKAB1, COL9A1, H2BC13, ZNF480, IL21, GTF2A1, MCMBP, PKDREJ, TPP2, KIF1C, MBD3, RPH3A, C1orf115, NDUFB7, TBC1D13, CUTA, DPH2, ARHGEF5, TRAPPC3, GAS2L1, PPEF2, CEP350, ADGRB2, UBE3C,
SPAG5, ATF6B, ARFRP1, RCE1, PAOX, CDCA3, ADCY3, SLC52A1, KIF15, TAPBP, RPP14, FRMD8, TRIB2, SZT2, GFM1, CA5A, SIX5, CCDC9, PAX2, OGFOD1, CEP250, GAMT, GSTM4, ANGPTL7, PAK3,
L2HGDH, HYDIN, NPDC1, DOHH, CHRM3, ARAF, AREL1, NFYA, TMEM38B, WDR70, SNTB2, ICAM5, KNOP1, RTEL1, NEFL, ASF1B, ADD2, AIRE, PRSS3, PVT1, TELO2, PHC3, METTL13, CYLC2, DNAJC7

Gene set: RXRB knockdown 96h MCF7
